# Budesonide_COLO 205

Organism: Homo sapiens
Source: Harmonizome dataset Tahoe Therapeutics Tahoe 100M Perturbation Atlas
Set type: drug perturbation
Association: gene-drug perturbation associations by differential expression of gene following drug perturbation
Measurement: gene expression by RNA-seq

Budesonide perturbation in COLO 205 cell line (Tahoe Therapeutics)

Increased expression (100):
H1-0, ZMYND8, SRRM2, NDRG1, MBNL2, RNF43, TXNIP, NRIP1, GFPT1, SREBF2, RUNX1, HSP90B1, DHRS3, PTPRF, NCOR2, TMPRSS4, SPATA13, AHNAK, USP54, BHLHE40, ARGLU1, AFF1, IGF1R, SERINC5, ZKSCAN1,
TSC22D2, MLPH, PGK1, SEC24D, CPEB4, ERC2, P4HB, DSCAM, ATP2C2, DNM2, SBF2, HDLBP, SPTBN1, NEBL, CMIP, SNTB1, MUC1, LRCH1, ARHGEF10L, DDX17, NCKAP5, YEATS2, AOPEP, TC2N, RBM39,
AGR2, MYH9, PFKFB3, ACTN4, CHD9, GAPDH, RNF149, SH3PXD2A, LUC7L3, UBR1, ELF3, SCARB1, PADI1, PER2, MBOAT2, CREB3L2, P4HA1, TMC5, RAPGEF1, SORBS1, MGAT5, ZFP36L1, KMT2C, FOSL2, PMM2,
CCNL1, PRRC2C, ZNRF3, FAM13A, DYNC2I1, HDAC4, PRELID2, ATP10B, IL20RA, SLC2A1, UTY, BCLAF1, BABAM2, SPRED2, TMEM51, GAREM1, RALGAPA2, MINK1, ERCC5, BICRAL, MKI67, GOLGB1, B4GALT5, OGA, LASP1

Decreased expression (100):
- RNF213 (ring finger protein 213)
- LYZ (lysozyme)
- INTS6 (integrator complex subunit 6)
- B2M (beta-2-microglobulin)
- EPSTI1 (epithelial stromal interaction 1)
- ANXA2 (annexin A2)
- GCLC (glutamate-cysteine ligase catalytic subunit)
- PLSCR2 (phospholipid scramblase 2)
- PARP14 (poly(ADP-ribose) polymerase family member 14)
- TPT1 (tumor protein, translationally-controlled 1)
- MX1 (MX dynamin like GTPase 1)
- PERP (p53 apoptosis effector related to PMP22)
- DDX60 (DExD/H-box helicase 60)
- SP100 (SP100 nuclear body protein)
- LAMA4 (laminin subunit alpha 4)
- AREG (amphiregulin)
- HSPA5 (heat shock protein family A (Hsp70) member 5)
- RIGI (RNA sensor RIG-I)
- LMO7 (LIM domain 7)
- STAT1 (signal transducer and activator of transcription 1)
- TM4SF19 (transmembrane 4 L six family member 19)
- RAB7A (RAB7A, member RAS oncogene family)
- MX2 (MX dynamin like GTPase 2)
- STS (steroid sulfatase)
- ZSWIM6 (zinc finger SWIM-type containing 6)
- EIF2AK2 (eukaryotic translation initiation factor 2 alpha kinase 2)
- HSP90AA1 (heat shock protein 90 alpha family class A member 1)
- HCN1 (hyperpolarization activated cyclic nucleotide gated potassium channel 1)
- TJP1 (tight junction protein 1)
- MAP7 (microtubule associated protein 7)
- IFIT3 (interferon induced protein with tetratricopeptide repeats 3)
- PLA2G2A (phospholipase A2 group IIA)
- DDX60L (DExD/H-box 60 like)
- NPSR1 (neuropeptide S receptor 1)
- SYNE2 (spectrin repeat containing nuclear envelope protein 2)
- XAF1 (XIAP associated factor 1)
- IGFBP3 (insulin like growth factor binding protein 3)
- RPL35A (ribosomal protein L35a)
- MCL1 (MCL1 apoptosis regulator, BCL2 family member)
- RSAD2 (radical S-adenosyl methionine domain containing 2)
- CTNNA1 (catenin alpha 1)
- IFIT2 (interferon induced protein with tetratricopeptide repeats 2)
- HKDC1 (hexokinase domain containing 1)
- PKM (pyruvate kinase M1/2)
- UBC (ubiquitin C)
- TSHZ2 (teashirt zinc finger homeobox 2)
- SAMD9 (sterile alpha motif domain containing 9)
- MAML2 (mastermind like transcriptional coactivator 2)
- GMDS (GDP-mannose 4,6-dehydratase)
- PMP22 (peripheral myelin protein 22)
- IFIH1 (interferon induced with helicase C domain 1)
- GULP1 (GULP PTB domain containing engulfment adaptor 1)
- SLC38A1 (solute carrier family 38 member 1)
- HSPA9 (heat shock protein family A (Hsp70) member 9)
- SPDYA (speedy/RINGO cell cycle regulator family member A)
- N4BP2L2 (NEDD4 binding protein 2 like 2)
- NABP1 (nucleic acid binding protein 1)
- C6orf132 (chromosome 6 open reading frame 132)
- LCN2 (lipocalin 2)
- UBAP2 (ubiquitin associated protein 2)
- ACTG1 (actin gamma 1)
- PABPC1 (poly(A) binding protein cytoplasmic 1)
- LPP (LIM domain containing preferred translocation partner in lipoma)
- RPS6 (ribosomal protein S6)
- ITGA2 (integrin subunit alpha 2)
- PARD3 (par-3 family cell polarity regulator)
- FTL (ferritin light chain)
- TXNRD1 (thioredoxin reductase 1)
- CANX (calnexin)
- OAS2 (2'-5'-oligoadenylate synthetase 2)
- CATSPERB (catsper channel auxiliary subunit beta)
- FBXO39 (F-box protein 39)
- LAP3 (leucine aminopeptidase 3)
- SLC38A2 (solute carrier family 38 member 2)
- ENO1 (enolase 1)
- RPLP0 (ribosomal protein lateral stalk subunit P0)
- HSPH1 (heat shock protein family H (Hsp110) member 1)
- HSP90AB1 (heat shock protein 90 alpha family class B member 1)
- IFITM3 (interferon induced transmembrane protein 3)
- SETX (senataxin)
- GK (glycerol kinase)
- SIK3 (SIK family kinase 3)
- MCTP1 (multiple C2 and transmembrane domain containing 1)
- NCOA7 (nuclear receptor coactivator 7)
- RB1 (RB transcriptional corepressor 1)
- POU2F2 (POU class 2 homeobox 2)
- CHST11 (carbohydrate sulfotransferase 11)
- DNAJA1 (DnaJ heat shock protein family (Hsp40) member A1)
- ZC3HAV1 (zinc finger CCCH-type containing, antiviral 1)
- ISG15 (ISG15 ubiquitin like modifier)
- SAMHD1 (SAM and HD domain containing deoxynucleoside triphosphate triphosphohydrolase 1)
- MAP3K5 (mitogen-activated protein kinase kinase kinase 5)
- FOSL1 (FOS like 1, AP-1 transcription factor subunit)
- DNAJC3 (DnaJ heat shock protein family (Hsp40) member C3)
- VCL (vinculin)
- PARP9 (poly(ADP-ribose) polymerase family member 9)
- ERN1 (endoplasmic reticulum to nucleus signaling 1)
- PNPT1 (polyribonucleotide nucleotidyltransferase 1)
- RPS24 (ribosomal protein S24)
- RPS8 (ribosomal protein S8)
